Organism: Homo sapiens
Source: Enrichr library LINCS L1000 Chem Pert
Set type: genes differentially expressed after treatment with a drug or compound
Resource: https://clue.io/

Up-regulated or higher (35):
ZNF821, AMZ2, ICAM1, JPT2, GABRR2, NOTCH1, DAP, ANKRA2, RBM15B, ZNF91, ATP9A, RRP8, OR7A5, DICER1, BAHCC1, GTSE1, BNIP3L, CYSLTR2, CHMP6, PLXDC1, PSMG1, ASGR2, DNAJC22, IKBKB, HLA-DRA,
CYP3A43, PGGT1B, SLC29A1, RFX1, NQO2, EEF1D, ATP2B1, EPHA3, ALDH3A2, ADH5

Down-regulated or lower (23):
PRKCI ADK ELAVL1 HAVCR1 CTTN GATA2 DOCK6 PKLR CAPN1 GFUS DMP1 ZC2HC1C DPF2 CALCRL GABRG2 ALDH1A2 CASP6 IFRD1 WASF3 IPO9 TFDP1 COA1 IL6ST

Gene set: CPC005 VCAP 6H-BRD-K31342827-10.0
